Organism: Homo sapiens
Source: Harmonizome dataset Tahoe Therapeutics Tahoe 100M Perturbation Atlas
Set type: drug perturbation
Association: gene-drug perturbation associations by differential expression of gene following drug perturbation
Measurement: gene expression by RNA-seq

Increased expression (100):
- ITGB1 (integrin subunit beta 1)
- NAMPT (nicotinamide phosphoribosyltransferase)
- ZNF292 (zinc finger protein 292)
- EZR (ezrin)
- PDGFC (platelet derived growth factor C)
- CCNL1 (cyclin L1)
- B2M (beta-2-microglobulin)
- EEF1A1 (eukaryotic translation elongation factor 1 alpha 1)
- RPL17-C18orf32 (RPL17-C18orf32 readthrough)
- ECT2 (epithelial cell transforming 2)
- UBC (ubiquitin C)
- ERO1A (endoplasmic reticulum oxidoreductase 1 alpha)
- UBA6 (ubiquitin like modifier activating enzyme 6)
- HNRNPU (heterogeneous nuclear ribonucleoprotein U)
- PPP1R15A (protein phosphatase 1 regulatory subunit 15A)
- EIF4A2 (eukaryotic translation initiation factor 4A2)
- MT2A (metallothionein 2A)
- NUP58 (nucleoporin 58)
- GAPDH (glyceraldehyde-3-phosphate dehydrogenase)
- TXNIP (thioredoxin interacting protein)
- PPP3CA (protein phosphatase 3 catalytic subunit alpha)
- FAT1 (FAT atypical cadherin 1)
- TFG (trafficking from ER to golgi regulator)
- EML4 (EMAP like 4)
- RPL3 (ribosomal protein L3)
- HNRNPA2B1 (heterogeneous nuclear ribonucleoprotein A2/B1)
- RPS19 (ribosomal protein S19)
- RPL36 (ribosomal protein L36)
- NPM1 (nucleophosmin 1)
- PRPF38B (pre-mRNA processing factor 38B)
- HELZ (helicase with zinc finger)
- PFN1 (profilin 1)
- RBM39 (RNA binding motif protein 39)
- SMCHD1 (structural maintenance of chromosomes flexible hinge domain containing 1)
- HSP90AA1 (heat shock protein 90 alpha family class A member 1)
- RPS11 (ribosomal protein S11)
- BTAF1 (B-TFIID TATA-box binding protein associated factor 1)
- RPLP2 (ribosomal protein lateral stalk subunit P2)
- HSPA8 (heat shock protein family A (Hsp70) member 8)
- TJP1 (tight junction protein 1)
- RPL7 (ribosomal protein L7)
- BCLAF1 (BCL2 associated transcription factor 1)
- NDRG1 (N-myc downstream regulated 1)
- NCOR1 (nuclear receptor corepressor 1)
- LOXL3 (lysyl oxidase like 3)
- BRWD1 (bromodomain and WD repeat domain containing 1)
- RPL21 (ribosomal protein L21)
- SMC4 (structural maintenance of chromosomes 4)
- EWSR1 (EWS RNA binding protein 1)
- VEZT (vezatin, adherens junctions transmembrane protein)
- BRD2 (bromodomain containing 2)
- SERINC1 (serine incorporator 1)
- ZNF608 (zinc finger protein 608)
- PKM (pyruvate kinase M1/2)
- NFKB1 (nuclear factor kappa B subunit 1)
- CDK19 (cyclin dependent kinase 19)
- CAPZA2 (capping actin protein of muscle Z-line subunit alpha 2)
- SPTAN1 (spectrin alpha, non-erythrocytic 1)
- PLK2 (polo like kinase 2)
- MDM2 (MDM2 proto-oncogene)
- PPP2R2A (protein phosphatase 2 regulatory subunit Balpha)
- RPL18 (ribosomal protein L18)
- EIF3H (eukaryotic translation initiation factor 3 subunit H)
- PDE8A (phosphodiesterase 8A)
- NCKAP1 (NCK associated protein 1)
- PSMD14 (proteasome 26S subunit, non-ATPase 14)
- APP (amyloid beta precursor protein)
- KDM3A (lysine demethylase 3A)
- YBX3 (Y-box binding protein 3)
- INSIG2 (insulin induced gene 2)
- TRA2A (transformer 2 alpha homolog)
- TXNL1 (thioredoxin like 1)
- MRPL3 (mitochondrial ribosomal protein L3)
- MORF4L1 (mortality factor 4 like 1)
- TNRC6B (trinucleotide repeat containing adaptor 6B)
- HSP90AB1 (heat shock protein 90 alpha family class B member 1)
- MIS18BP1 (MIS18 binding protein 1)
- SYNCRIP (synaptotagmin binding cytoplasmic RNA interacting protein)
- UBR5 (ubiquitin protein ligase E3 component n-recognin 5)
- DAPK3 (death associated protein kinase 3)
- NFKB2 (nuclear factor kappa B subunit 2)
- BMP2K (BMP2 inducible kinase)
- PTBP2 (polypyrimidine tract binding protein 2)
- RACK1 (receptor for activated C kinase 1)
- SFTPA2 (surfactant protein A2)
- HMGB2 (high mobility group box 2)
- RHEB (Ras homolog, mTORC1 binding)
- RPS2 (ribosomal protein S2)
- RPL7A (ribosomal protein L7a)
- FXR1 (FMR1 autosomal homolog 1)
- COPB1 (coat protein complex I subunit beta 1)
- OSBPL9 (oxysterol binding protein like 9)
- CRY1 (cryptochrome circadian regulator 1)
- EIF3E (eukaryotic translation initiation factor 3 subunit E)
- SERF2 (small EDRK-rich factor 2)
- ARRDC3 (arrestin domain containing 3)
- RPL12 (ribosomal protein L12)
- QKI (QKI, KH domain containing RNA binding)
- UBA52 (ubiquitin A-52 residue ribosomal protein fusion product 1)
- RPS12 (ribosomal protein S12)

Decreased expression (100):
RBMS3, CPED1, B3GALT1, PDE4B, FOXP1, PTMA, SCD, ENOX1, HSP90B1, NBEA, EGFR, INPP4B, MTHFD1L, CACNB4, DLG1, ZMYND8, IMMP2L, EFNA5, NFIA, EXT1, HSPA5, CCND1, ANKRD17, SBF2, FLNB,
JMJD1C, AGAP1, GPHN, GLI3, CAMKMT, MBNL1, TTC28, ASAP1, ENO2, CUX1, TAS2R14, CYB5B, ZNF438, HDLBP, N4BP2L2, TRERF1, RHBDD1, TEAD1, NT5C2, DPYD, RPL35A, ZBTB20, ARID1B, GBE1, YWHAB,
ACBD6, LPP, SHC1, CDC42BPA, BPTF, PDE7B, KPNB1, GNAQ, PHF14, BACH2, AK1, TRIO, SMYD3, SCMH1, RPS24, EHBP1, CAMK1D, INTS6, UBE2R2, SSBP2, TCF12, UGGT2, MGAT5, ATXN2, NOP56,
RPL9, GPATCH8, TTC3, MINDY2, BTBD9, FNBP4, SEPTIN9, DDX18, REV3L, DIAPH2, RERE, ANKRD11, NFE2L2, GNL3, DGKH, ASPH, RPLP1, TPT1, ZCCHC7, CDR2, EHMT1, ANKIB1, NCOA3, HERC4, HIBCH

Gene list: Canagliflozin_SNU-1
Canagliflozin perturbation in SNU-1 cell line (Tahoe Therapeutics)
